Set: CPC006 PC3 24H-BRD-K43620258-80.0
Species: Homo sapiens
Database: Enrichr library LINCS L1000 Chem Pert
Set type: genes differentially expressed after treatment with a drug or compound
Resource: https://clue.io/

Up-regulated or higher (204):
ABHD2, ACAN, ACAP1, ACOX3, ACP1, ACP2, ACTG1, ADAM11, ADAM20, ADCY2, ADCYAP1, ADH1B, ADH5, ADIPOR1, AGO2, AKR1B1, AKR1C2, AKT1, ALDH1L1, ALDH3A2, ALDH3B2, ALDOB, ALG8, AMDHD2, ANK1,
ANKRD12, ANP32A, APMAP, APOE, AQP1, ARHGAP28, ARID1A, ASAP1, ASRGL1, ATF1, ATP1A1, ATP2B1, ATP6V0A2, ATXN10, AURKB, AZGP1P1, BAHCC1, BAP1, BAX, BCKDK, BCL10, BEX4, BTF3P11, C2CD2L, C2CD5,
C5, CACNA1D, CALU, CAPN10, CASKIN2, CAV2, CAV3, CBLL1, CCDC106, CCDC86, CCL25, CCNA2, CCR9, CD59, CD81, CDC14A, CDH3, CDHR1, CDKN2D, CEP76, CFH, CHMP4A, CHRDL1, CHRNA1, CHRNA9,
CLCN7, CLN3, CNTN1, COL8A2, COX16, CPA4, CPD, CRCP, CRY2, CT62, CTRB2, CXCL10, CYP2R1, CYP2W1, CZIB, DCAF10, DCAF11, DCTD, DDX18, DHRS7, DNAH9, DNAI2, DNAJB1, DNAJC6, DNMT3L,
DPM2, DSC2, DSE, DSG1, DSG2, DTL, E2F2, EDA, EDEM3, EDNRB, EEF1D, EHD1, ELAVL1, ELP3, EMC7, EMX1, EP300, EPN2, EPOR, ERLIN1, ETV2, EZH1, FCGR2A, FOXRED2, FSCN1,
FUS, FUT1, GAA, GDI2, GPR107, GRSF1, GTSE1, GZMA, H3C3, H4C1, HCRT, HEMK1, HNF4G, HNRNPAB, HNRNPH3, HRC, HS2ST1, HSD17B11, IGF2BP2, IL16, IL4R, ITGA4, JUN, KAT7, KDM4A,
KHDRBS3, KIF2C, L1CAM, LAP3, LINC03124, MAIP1, MAP2K2, MEIS3P1, MNAT1, MPIG6B, MTMR7, NAXD, NBR1, NCR3, NOP14-AS1, NOSIP, NOTCH1, NPC1, NUBP2, OR2B2, OXSR1, PACSIN3, PCK2, PHKB, POLD4,
POLE2, PRKAG2, PROS1, PRPH, PRY, PTGDR, PTK2B, RASGRP2, RBM15B, REEP5, REX1BD, RFC5, RNGTT, RPA2, RRAGA, SDHAF3, SNCA, TAF4, TAX1BP1, TM2D3, TNFAIP8, TRAPPC3, UBE2C, UBL4A, UBQLN2,
UNC93B1, VWA7, YJU2, ZWINT

Down-regulated or lower (286):
AMH, ZC2HC1C, DAXX, GAS7, CNOT4, CYP2D6, CDC14A, CD86, ATP6V1A, KYAT3, WASF3, FGFR3, ATP2B1, ACOT13, GUCY1A2, API5, COX11, CDHR5, CHI3L1, P2RY13, FRAT2, APC2, COPB2, FUBP1, CNTNAP1,
ACAA2, C2CD2, CR2, ARSB, ARHGAP25, EIF4E2, PEX11A, KIF14, CD47, GPR161, DNAAF1, AURKA, COA1, IGFBP6, ADGRB3, CD164, ABCC5, ALAD, ARL1, ELMO1, H2BC5, ESRRA, ANKRD12, H2AC6, DNAJC1,
GNAS, PAFAH1B3, RPN1, CTRL, GPR25, FERMT2, ARHGAP26, H2AZ2, ARHGEF40, DCAKD, ADGRE3, NRP1, GPATCH3, PTPN21, HPGDS, H2AC8, GML, NTRK2, GORASP2, TGFBR2, ADCY1, HLA-DMA, ANKLE2, CHKA, ENOPH1,
JMJD6, MOG, AGGF1, B4GALT7, ACTR3, ATP6V0E1, CASP10, ARL3, PRKACA, SYNRG, APAF1, ATRX, CAPN3, ITGB5, C8orf44, GRK3, IKBKB, RECK, GPX7, STAT5B, CEACAM3, EGFL6, COL10A1, BCAR3, MYL9,
TENT5A, LSR, ITCH, DNAJC22, TFDP1, ATP6AP2, COMMD8, CETP, APPBP2, LRRC41, CHD8, GK, MAPKAPK5, GTF2E2, GPATCH1, AP4S1, H2AC4, CHRNA3, CTNND1, ADRB2, COL11A1, CNOT2, GABRG2, ALOX12, DRP2,
CAPRIN1, CLDN9, SRC, GPM6A, CCDC92, CHST3, ANKHD1, ADGRA2, CD84, FGFR2, MACF1, PTK2, CACNG2, NFATC4, DVL1, DEGS1, LDAH, LINC01565, ST6GALNAC2, DENND5A, CLTC, MBTPS1, BTN3A1, ATP5MJ, ASGR1,
ANKRD27, ACTA1, GMIP, MAPKAPK2, ABHD2, OXCT1, KCND3, EIF4G1, FRAT1, CHRNA4, CNIH1, AMD1, FXYD3, LYRM1, CDH18, EPHA4, CTSE, ATP6V0A2, AGK, CD80, CENPA, NENF, ASB1, DYNC1H1, DUSP3,
CCNK, FLJ11292, CRYBB1, CALR, FGF18, NPRL3, COL5A1, DDX3X, CNTLN, ANKRD36BP2, ASTN1, KNOP1, EPHB1, IKBKE, HSD17B12, LHCGR, LINC00652, ASNS, FUT2, PAFAH1B1, POLR2K, DBN1, ATP6V1D, ARMC9, HPCA,
ID4, DPY19L2P2, CCT5, CAPNS1, DDX5, DLX4, ADH5, SMIM2, ARHGDIB, PHGDH, GSTA1, GABRA5, CYP2C9, CDC16, USP7, DFFB, COX6A1, IFFO1, EGFR, GABPB1, BZW1, FLAD1, GPLD1, GUCA2B, ANXA3,
C7, PGGT1B, TIMM17B, CYP1A1, HADHA, H2BC9, HAMP, COPZ1, PRUNE1, ANKRD2, CDC42EP3, CD6, CHPF2, FCAR, TOMM34, GMPR2, PSME2, ACTR5, EEF1D, GFI1B, CES3, ACTB, ADAM5, HUWE1, CDKL5,
ARMC8, GDF2, CADM4, ATP8B4, COL4A3, OR7A5, CIC, ASB8, LAGE3, ANO10, SOCS5, ALOX5, HROB, KIFBP, CASK, FOLH1, SACK1E, C19orf53, GRN, BCL6, EPS8L2, GTF2A1, BABAM2, DDOST, TUBB6,
ALOX12B, BHLHE40, COX5B, ZDHHC6, PSMB1, CACNG1, ADGRF5, COL4A6, TRIM2, CHP2, CMA1
